CPC005 VCAP 24H-bibu 1361 dihydrochloride-10.0
Homo sapiens, Enrichr library LINCS L1000 Chem Pert

Set type: genes differentially expressed after treatment with a drug or compound
Resource: https://clue.io/

Up-regulated or higher (24):
- CBFA2T2 (CBFA2/RUNX1 partner transcriptional co-repressor 2)
- ARHGAP28 (Rho GTPase activating protein 28)
- HUS1 (HUS1 checkpoint clamp component)
- FEZ2 (fasciculation and elongation protein zeta 2)
- CEP72 (centrosomal protein 72)
- NOTCH1 (notch receptor 1)
- MTMR7 (myotubularin related protein 7)
- LOXL2 (lysyl oxidase like 2)
- CLTA (clathrin light chain A)
- DSG2 (desmoglein 2)
- VIPAS39 (VPS33B interacting protein, apical-basolateral polarity regulator, spe-39 homolog)
- HLA-DRA (major histocompatibility complex, class II, DR alpha)
- CHRDL1 (chordin like 1)
- TCF12 (transcription factor 12)
- BATF (basic leucine zipper ATF-like transcription factor)
- HNRNPA3 (heterogeneous nuclear ribonucleoprotein A3)
- NAXD (NAD(P)HX dehydratase)
- MSH6 (mutS homolog 6)
- LRFN4 (leucine rich repeat and fibronectin type III domain containing 4)
- HADHA (hydroxyacyl-CoA dehydrogenase trifunctional multienzyme complex subunit alpha)
- CLPX (caseinolytic mitochondrial matrix peptidase chaperone subunit X)
- KIR3DL1 (killer cell immunoglobulin like receptor, three Ig domains and long cytoplasmic tail 1)
- CA12 (carbonic anhydrase 12)
- CTBP2 (C-terminal binding protein 2)

Down-regulated or lower (11):
- ELK4 (ETS transcription factor ELK4)
- ARAP2 (ArfGAP with RhoGAP domain, ankyrin repeat and PH domain 2)
- ANAPC5 (anaphase promoting complex subunit 5)
- GNPDA1 (glucosamine-6-phosphate deaminase 1)
- CHD3 (chromodomain helicase DNA binding protein 3)
- BAD (BCL2 associated agonist of cell death)
- DSP (desmoplakin)
- OXCT1 (3-oxoacid CoA-transferase 1)
- ZNF862 (zinc finger protein 862)
- CNOT4 (CCR4-NOT transcription complex subunit 4)
- DHRS2 (dehydrogenase/reductase 2)
